Gene set: DS-437
Species: Homo sapiens
Database: Enrichr library LINCS L1000 Chem Pert Consensus Sigs
Set type: genes differentially expressed after treatment with a drug or compound
Resource: https://maayanlab.cloud/sigcom-lincs/#/Download

Up-regulated or higher (246):
ADAM12 ADAM28 ADAMTS1 ADD3 AK4 AMIGO2 ANGPT1 AP1S2 AP2M1 APLP2 APOBEC3B APOBEC3G APOL1 ATF3 ATP11B ATP1A1 B4GALT1 BCAT1 BCL11B BCR BHLHE41 BTN3A1 CADM1 CD1E CD2
CD200 CD300A CD9 CDH11 CHL1 CHST2 CIZ1 CLEC2B CLEC7A CLIP3 CNPY3 COG7 COL1A2 COL4A2 COL5A1 COL6A1 COL6A3 COPS7A COXFA4L2 CPVL CSGALNACT1 CSTB CTSB CTSE CTSS
CTSZ CX3CR1 CXCL8 CYBB DAPK1 DEPP1 DHFR DHRS2 DIRAS3 DNAJC7 DPYD E2F2 EIF2S3 EIF3D EIF4G3 EIF5A ENC1 ENO2 ENTPD3 EPB41L1 ERGIC3 ERP29 ETV1 ETV5 F13A1
FABP7 FBP1 FCGBP FCGR2A FCGRT FGL2 FOSB FOXG1 FYB1 FZD6 GANAB GBP2 GJA1 GLG1 GLUL GNAQ GNLY GOLGA8A GPX2 GSTM3 GSTP1 GZMA HOXB7 HPF1 HS3ST1
HSD17B11 HSPA8 ID4 IDO1 IGFBP4 IGFBP5 IGSF6 IKZF1 INPP5F IRF1 IRS2 ITGAV ITGB2 ITM2A IVNS1ABP JUNB KCNN4 KDELR1 KDELR3 KDM7A KYNU LAMB3 LAMC2 LAPTM5 LBH
LGALS9 LGR5 LOX LRRC15 LST1 LY6E LYZ MAFF MAP4K4 MBNL2 MEA1 MMP10 MMP12 MMP13 MMP7 MMP9 MNDA MPPED2 MS4A6A MUC5AC MYRF NBPF10 NBR1 NCKAP1L NDRG1
NDRG3 NID2 NKX2-2 NLGN4X NPIPB3 NRN1 NSA2 NUSAP1 PAN2 PCYOX1 PDP1 PFKL PIN1 PIP5K1B PKM PLBD1 PLLP PODXL PRKAG1 PRKCA PRKCQ PRRX1 PTGS2 RAB14 RAB15
RAMP1 RASSF4 RBM34 RCAN1 RELB RERE RGS4 RNASET2 RUNX1 RXYLT1 S100A2 S100A9 SAT1 SEMA3C SERINC3 SERINC5 SET SFRP4 SH3YL1 SIM2 SLC2A3 SLC4A4 SMCO4 SOD2 SPIN1
SPRR3 SRC STEAP1 STEAP3 STT3A SULF1 SUSD6 SV2A TCAF1 TFF2 TFRC TGFB1 TGFBI THBS2 THY1 TLE5 TLR2 TMC5 TMOD1 TMPRSS4 TNFAIP2 TNFAIP3 TNFSF10 TNFSF4 TNS3
TOMM20 TPM2 TPM4 TRAPPC3 TREM1 TRIB2 TRIM16 TSPAN8 TTC3 UFC1 UGCG VCAM1 VEGFA VLDLR VOPP1 XAF1 YPEL5 YWHAE ZNF264 ZNF266 ZNF331

Down-regulated or lower (249):
MT1X, TPSAB1, DCLK1, FABP4, TPD52, CYP3A4, MT2A, MUC2, RTN2, CLCA1, EREG, AGTR1, HTATIP2, SCAF4, SLC16A6, PCP4, SYBU, IRX5, MT1HL1, FGFR1, BBOX1, NECTIN3, QDPR, PLIN2, CHSY1,
FBXO11, CPE, PTGDS, CD79A, ABCA8, TASOR2, ATP5ME, GRIA2, PPL, MFAP4, RFTN1, BAG3, CPA3, COL14A1, TNNT1, PID1, ISG20, JCHAIN, FBXL7, GRB14, PDZK1, LGR4, TPH1, HSD17B6, HMG20B,
TFF3, CXCL14, RTN1, FGB, UGT2B15, GNG5, SEMA6A, DNAJA3, SELENBP1, CHRDL1, PCSK1, SCGB1D2, FGF13, SLC19A2, ANPEP, SFRP1, TMEM176B, EIF1AY, SDC1, PXMP2, SLC38A1, AMPH, CCL21, PON3, BAZ1A,
AOC3, EPHA3, AADAC, SYT1, IL33R, CD40, NR2F1, OLFM4, TSC22D2, TACSTD2, HMGCS1, ACKR3, GPM6B, ETNK1, PTPRK, COL4A5, ACSL1, ASB13, ALDOB, PMP22, RAPGEF5, SGCE, DIPK1A, NR2F2, DCPH1,
KRT81, FKBP11, KCND3, KCNS3, CDH1, KRT15, ARNT2, MT1F, ECM1, TM7SF2, TOB1, CPB2, NES, PCK1, RAI2, LSM5, HHEX, DES, KCTD14, PDZRN3, NXN, SLC75A1, RRS1, STRN3, NAT1,
CFD, ECHDC3, SNAP25, MT1E, RASL12, CKS2, UGT2B17, SCGB2A2, SCUBE2, CRABP1, IL17RB, PPP1R3C, MKNK2, SDS, TSPAN7, ESR1, LRIG1, PCK2, WASHC4, MT1M, PRG2, ARMCX1, ADIRF, IL1R1, AQP3,
AHNAK2, DHRS7, CRABP2, RND3, ABCB1, THSD7A, P2RX5, TBX3, CD36, LGALS1, AZGP1, CHGB, NUP58, BMP4, CHD7, CTH, FMO3, CD79B, MLPH, EPB41L4B, STAG3, AGT, SERPINB9, DACH1, POU2AF1,
PLK2, SRGN, CPS1, CPB1, CLEC3B, CR2, OSR2, CXADR, CDO1, HSPB8, TUBB2A, NR3C1, NAT2, IGF1, ABAT, SAMD4A, GREM1, ATP1A2, POLR3G, ADRA2A, ARHGAP29, LMO3, PLEKHM1, ELOVL2, CDCA4,
MAOB, ORM1, MT1G, PBLD, ADH1B, GNAS, TGFBR3, DHRS1, PTBP2, ZCCHC2, MAMLD1, S100A14, TFPI, FABP1, FRZB, CXCL12, ACAA2, VSNL1, ADGRG6, TNC, MAP7, RGS13, NPEPL1, CLU, PEG10,
ADGRL2, PAX5, DEFA6, LEPR, SPINK4, TMEM131L, MGLL, MT1H, DEFA5, NFIB, FKBP4, MYBL1, MEST, TAC1, CCL19, MS4A1, NPY1R, NFATC3, COBL, EPB41L3, PLXNC1, PRKACB, SLC25A15, NETO2
